Dmrt1 (DataSet_11_028)
Mus musculus, KnockTF

Method: differential expression after knockdown or knockout of a transcription factor or cofactor; direction is not given

Most changed genes, in the source's order (200):
Tbx19, Slco1a5, Nobox, Ap3b2, Ca3, Gja6, Zp2, Tph2, Adamts16, Crabp2, Padi6, Ifitm7, Adam18, Prmt8, H2-Eb1, Slc9a3, Or1e1, Dppa3, Fam236c, Dsg2, Dsp, Scn4b, Phactr3, Slc25a21, Fam236e,
Lctl, Mcf2, Rprm, Wif1, Nsg2, Cd3e, Shc4, Gabrb3, Wnt3, Trpa1, Zic3, Pcsk6, Ear1, Mybpc3, Ky, Ptchd1, Cbln4, Dnaaf11, Fabp4, Ehf, Frzb, Cdh1, Pipox, Il1rn, Frem3,
B4galnt1, Nr5a2, Abca16, Gabrd, A730020M07Rik, Vsig1, Kctd19, 9530059O14Rik, Kirrel2, Pax9, Cbr3, Dppa2, Kctd14, Trpm3, Ifit1, Serpina1f, Slc38a3, Fn3k, Crisp1, Zfy2, Eya1, Cuzd1, Bcat1, Lrrc43, Cfi,
Adcyap1r1, Tbx22, Cldn2, Plxnb3, Ptprz1, 1700020N01Rik, Cnnm1, Insm1, Gzmc, Asb12, Dmrta1, Marco, Arl9, Magea1, Btn1a1, Magea4, Enpp2, Zfp711, Cntn2, Fhod3, Gnb3, 4930524B15Rik, Fbln2, Nxf3, Masp1,
Amy1, Slc44a3, Rhox11, Slc5a4a, Aqp5, Rnase12, Cdo1, Etd, Folh1, Magea2, Unc13d, Miox, Srgap1, Otop2, AI504432, Ppargc1b, Lrrc8e, Cbln2, Mmp23, Magea3, Cd1d2, Klk1b22, 1700102P08Rik, S100a8, Lypd4,
Cpn1, Sp6, Itgb2l, Col27a1, Mocos, Phex, Gfi1, Calml3, Or52b2, Hspb8, Plxnb1, Fetub, H2-Aa, Kcnt1, Hpca, H2-Q7, Cyp2e1, Mat1a, Coxfa4l3, Tesc, Ct45a, Basp1, Hap1, Atp13a4, Eppk1,
Epha1, Ern2, Ccnb3, Or12d2, Sh3gl2, Adh4, Spic, Hsd3b6, Tnmd, Popdc3, Or7d9, H2-Q8, Dsc2, Trim50, Per3, Lrp2, Abcc2, Oasl2, Diras2, Slc67a1, H2-Q2, Ptgds, Pah, Or8s2, 4932414N04Rik,
Morc2b, Chit1, Pstpip1, Cldn8, Lcn2, Slc30a10, 1700031F05Rik, H2-Ab1, Myo1a, Adam2, Tspan17, Rgn, Cacna2d3, Gbp4, Acsl6, Plekhg1, Defb1, Defb29, Dgcr6, P4ha3, Adcy8, AI182371, AI467606, Spsb4, Sema3b
